Organism: Homo sapiens
Source: Harmonizome dataset DeepCoverMOA Drug Mechanisms of Action
Set type: drug perturbation
Association: gene-small molecule associations by differential expression of gene following small molecule perturbation
Measurement: protein expression by mass spectrometry

High expression (100):
CROCC2 DIPK1B BBS9 YPEL5 PRAME COL6A6 CYBA TPI1 FN1 ZNRF2 MYO15B PBXIP1 TOX2 AFAP1L1 ZNF174 PIGA EXOSC1 GK TRMT2B CGRRF1 BCLAF3 PDE7A DPY30 TM7SF2 TNK2
TTYH3 SS18 GLCCI1 ZGRF1 DPYD PAQR7 SYNPO ITGB5 MPND ZDHHC2 BICRAL TMSB10 NEK4 UBA6 CYBC1 FBXL8 NR3C1 FMNL1 PIP4P1 H2AZ1 BDNF PYGO2 ALG10B PLIN2 RANBP10
KMT2B SEC14L4 TIMM9 STMN2 CAMKMT SLC75A1 MBOAT2 GPATCH11 KLHDC10 SMARCC2 H2AC18 PFN1 EPOP NOL3 F10 NR4A2 CDC25B RPE TACSTD2 ALKBH5 GAPDH CEMIP2 COX5A FIZ1 SCD
ATP5PF CTHRC1 SMARCD3 GPATCH3 SCNM1 SET IQCE MYL3 NDEL1 H2BC18 ZNF165 SAMD4A HECA ZC3H13 KLHL20 NHSL1 MPC2 STOML1 TIMM10 NADK ABCB6 SIPA1 NR1D2 KDM4B ACTR3B

Low expression (99):
AZGP1 ADAM21 IFI30 COL2A1 TTL IGFBP5 WDR20 CBY1 FGFR1OP2 HPX MITD1 RASA4 SHC4 ZNF711 YIF1A PYGM AARS1 RGP1 MKRN3 WASF3 MOB3A TMEM63A SLC35B1 OTX1 ZNF740
SESN1 OSTM1 ESAM ORMDL1 HNF4A NFE2L1 CCDC112 SERINC3 SH3BGRL2 ITGB8 CEP85L ABCC5 MFGE8 IMMP2L FRMPD1 ZSWIM9 LYST TRIB3 RETREG2 NDFIP2 MSANTD3 SATB1 TXNDC16 ALG12 POLR1F
SLC9A1 ZFP1 DHRS3 ZNF397 LACTB ENDOV RIN3 PRNP HSBP1 SERPINE1 CNTRL NECAB3 XIRP2 ZBTB41 SIGMAR1 ITM2C TRIM23 SESN2 LYPD3 DCAF5 NUBP1 SPPL2A DNAH6 LRP6 CPA4
HKDC1 ZNF354A ING2 ARF4 NPHP1 SARAF RBM23 SEMA7A ZC4H2 SLC23A2 SLC25A52 GLMP PKHD1L1 WNT16 ARHGEF28 AGO3 HELQ CAPRIN2 NFKBIL1 TNFRSF10B CRIM1 EPDR1 AP4S1 DEPDC7

Gene list: CJ-42794
Link: https://pubchem.ncbi.nlm.nih.gov/compound/11524454
